MSS51
Homo sapiens, Harmonizome dataset CM4AI KOLF21J CRISPRi Gene Perturbation Atlas

MSS51 mitochondrial translational activator (NCBI Entrez Gene Database, 118490)

Set type: gene perturbation
Association: gene-gene perturbation associations by differential expression of gene A following perturbation of gene B
Measurement: gene expression by RNA-seq

Increased expression (251):
ADGRG3, MEIS2, PLEK2, KCTD19, OTOA, NPIPA6, GLRA1, TIGD6, TMEM229A, HMGB4, LCN2, TMEM190, GRK7, PPBP, RSPO2, GGACT, C2CD4D, BTNL9, EQTN, PNMA8B, MUCL3, SLC36A2, SERPINB8, PIH1D2, FKBP6,
TSHB, DNAJC5B, PKP1, AKR1C2, CX3CL1, ALB, NANOS2, AKR7L, SLC6A3, DNAJC5G, ADAMTS9, BTN1A1, NPPC, SLC26A7, COLEC10, SSTR1, GLYAT, DEGS2, CA7, GUCY2D, LCN12, CELA1, TRDN, COXFA4L2, SHE,
TBATA, ATOH8, THSD1, SP6, CA4, TRAT1, OR10A2, GJA10, AADACL4, AIFM3, RCSD1, KCNJ8, FETUB, ADAD2, ZNF230, GFI1, TNFAIP6, ITIH6, MAP3K4-AS1, WDR64, OR1C1, RDH8, SPATA22, KCND3, UGT2A1,
PRG4, ASIC4, NPIPB7, APOBEC3G, FOXN4, PNLIPRP1, CCDC194, LOC124904542, SERTM2, SLC49A3, FLACC1, LOC122539214, ACP3, CATSPERT, RAG1, GDF6, C3, SBSN, CFAP99, C1orf87, S1PR5, ARL5C, NKX3-1, SPDYE6, RAET1E,
ZNF99, NTRK2, ZBTB16, POLR2J2, THPO, S100G, CCR9, SLAMF7, HSPB6, RABEP2, CXCL14, SLC22A25, CALCA, FCGR2A, C19orf73, PRDM1, PRSS50, GLT1D1, CD52, APOC2, CLEC4C, SNX31, APBB1IP, LMOD3, SERPINA5,
MS4A2, EMILIN1, CYP2A6, CPSF4L, CLRN2, PRSS55, TSPAN32, MFSD6L, ECE2, A3GALT2, ALPK1, AKR1B15, OXGR1, SERPINB3, POF1B, MLIP, CDRT15L2, SAMD5, GPRC6A, CASQ2, PCDH20, OPALIN, CNR2, EOMES, SRD5A2,
BTG4, RIIAD1, CFP, SERPINB7, ERVV-1, MMAA, ITGA11, EDN1, AGAP2, TP63, IP6K3, RGS8, SEL1L2, ANAPC2, IGSF10, ZNF652, ART1, PRAM1, CD3G, FOXP3, EVC, CLCNKA, NKD2, RNASE9, PF4V1,
MST1R, BANF2, CDCP2, GPR78, NLRP4, DCST1, FXYD2, PSD4, PTCRA, APOL6, GPAT2, WFDC10A, SLC10A4, RNF222, FITM1, SLC22A6, RHAG, TIGD3, PCDHGA6, ZNF442, SNX11, DDX21, CYTL1, TOP6BL, ARHGEF18,
PRPF19, NIPSNAP3B, ORMDL3, ZNF534, TRAF1, OR4D1, BANF1, SLC17A7, ZNF723, CDH15, CD200R1, RHCE, PRDM15, PRKCG, NUMA1, P2RY1, RPS9, RMP64, SRCAP, PIGU, UBE2Q1, PNMA6A, MEDAG, SQSTM1, DNAJB6,
SETD1A, LZTS3, A1BG, RAI2, CC2D1A, ABHD3, URGCP, ABCB7, ZNF22, ZNF649, CLIP3, CA12, FZD7, PGPEP1, C1GALT1, PUF60, EPS8L1, ST8SIA6, NPHP4, TMTC4, SLFN13, ATL2, ZNF578, LRRK1, KLHL22,
GMIP

Decreased expression (104):
PLXNA4, CNNM1, ELOVL2, NUDT4B, NLRP10, FBXW5, CMKLR1, IL2RB, GNPNAT1, ACOT12, ITGB1BP2, KCNK15, ANGPTL4, IFI6, OR2H2, THRSP, STAG3, SLC16A8, NOTCH2NLA, C9orf43, CFAP52, RBM45, C1QTNF3, PLCB2, SNX21,
TAS2R31, CD7, GPR162, SCN2B, LRRC56, DUT, JUN, ANKRD65, ENTPD2, LIN7B, ZCCHC18, TTLL10, CALCRL, LRP2BP, PCDHGB6, FANK1, CDH22, TBKBP1, CDC42EP2, CHST3, PLET1, XRCC1, WDR83OS, BGLAP, TMEM175,
HIVEP3, SELENOI, NAB1, TOMM40, H4C5, SAMD1, CLCN5, NFKBIL1, C4orf33, ADGRE5, VWC2, SEMA3B, RNFT1, ZC2HC1C, DARS2, HMGN5, DTX3, NPEPPS, SMC5, CHCHD4, BSCL2, PM20D1, ZNF112, HSD17B2, BPGM,
OGFR, HAX1, CCR5AS, PLXDC1, SSR2, CCDC81, H4C6, SELENON, A2M, MYNN, ENTREP1, INIP, CLASRP, SH3PXD2B, INVS, RAB11FIP3, CRADD, MIER2, PDLIM5, WDR77, SLC27A3, GON4L, OTUD7A, FSTL5, TPRN,
SAMD4B, DNAJB5, SCAF8, PODXL
